# Down-regulated Genes In Cerebellum Of Cic KO Vs WT Mice GSE108254

Organism: Homo sapiens
Source: Enrichr library HDSigDB Human 2021
Set type: gene signatures collected for Huntington's disease research
Resource: https://www.hdinhd.org/

Genes (32):
- AGT (angiotensinogen)
- BMP5 (bone morphogenetic protein 5)
- CCDC63 (coiled-coil domain containing 63)
- CDH19 (cadherin 19)
- CIC (capicua transcriptional repressor)
- CLDN11 (claudin 11)
- COL9A2 (collagen type IX alpha 2 chain)
- CPNE6 (copine 6)
- CRIPTO (cripto, EGF-CFC family member)
- CRIPTO3 (cripto, EGF-CFC family member 3)
- EGLN3 (egl-9 family hypoxia inducible factor 3)
- FAM163B (family with sequence similarity 163 member B)
- GDF10 (growth differentiation factor 10)
- HAPLN2 (hyaluronan and proteoglycan link protein 2)
- KCNK13 (potassium two pore domain channel subfamily K member 13)
- KIAA1549 (KIAA1549)
- LRRTM4 (leucine rich repeat transmembrane neuronal 4)
- NEB (nebulin)
- NEUROD6 (neuronal differentiation 6)
- NPPC (natriuretic peptide C)
- PCSK1 (proprotein convertase subtilisin/kexin type 1)
- PRR16 (proline rich 16)
- RAMP3 (receptor activity modifying protein 3)
- SDC1 (syndecan 1)
- SERPINA3 (serpin family A member 3)
- SLC4A1 (solute carrier family 4 member 1 (Diego blood group))
- SMCO3 (single-pass membrane protein with coiled-coil domains 3)
- SPARC (secreted protein acidic and cysteine rich)
- SYDE1 (synapse defective Rho GTPase activating protein 1)
- TMIE (transmembrane inner ear)
- TXLNB (taxilin beta)
- UNG (uracil DNA glycosylase)

Study: GSE108254
